AC-51-PY70_10uM
Homo sapiens, Harmonizome dataset NIBR DRUG-seq U2OS MoA Box Gene Expression Profiles

Dose=10uM, FPL-55712 free base, Leukotriene Synthesis Inhibitors;Leukotriene Antagonists targeting CYSLTR1, CYSLTR2 (Novartis, 105007)

Link: https://pubchem.ncbi.nlm.nih.gov/compound/105007
Set type: drug perturbation
Association: gene-drug perturbation associations by differential expression of gene following drug perturbation
Measurement: gene expression by RNA-seq

Increased expression (1):
RHOG
